Chipseq Sorted Mesendoderm Progenitor GSE103261 2
Mus musculus, Enrichr library RNAseq Automatic GEO Signatures Mouse

Study: GSE103261
Set type: genes differentially expressed between conditions of a GEO RNA-seq study

Up-regulated or higher (250):
Ttc3 Nipal4 Them5 Emb Ano2 Angptl2 Tceal1 Gm11992 Bmp2 Kank1 Tuba8 Fzd1 Vwa5b1 Slc35a1 H1f0 S100a10 Kctd10 Macroh2a2 Slc44a5 Irx1 Upp1 Cap2 Trib2 Flt1 Alx4
Dgkk Vopp1 Kcne1 Gck Cer1 Plekha6 Ifngr1 Kif3a Zfp202 Plxna2 Tmc7 Zbtb10 Lgr5 Foxa2 Tmem47 Efna5 Asxl3 Gnas Gata4 Foxc2 Pth1r Phldb2 Yaf2 Jag1 Ube2q2l
Flnb Scel GM1000 Tspan6 Cyp2d26 Sec63 Sun3 Gpm6b Cdk14 Antxr2 Tbr1 Epb41l3 Man2a1 Rgs8 Mall Prss40 Lrrfip2 Irx3 Adam19 Plpp3 Ankrd42 Bicc1 Fam89a Zcchc12 Dnajc3
Il13ra1 Greb1 Kctd8 Actn1 Ptprt Lmo1 Itgb1 Tll1 Slc28a2b Armc2 Gcnt1 Cnksr2 Cfc1 Has3 Robo1 Rcn2 Greb1l Pitx2 Laptm4b Opn3 Usp3 Lpp Itga5 Serpinh1 AA414768
Erich2 Krt8 Myl7 Ckap4 Adcy8 RP24-267I21.3 Zfp516 Vasn Relt Efna2 Cdh23 Fam171a1 Samd5 Cyp26a1 Tpm4 3425401B19Rik Sema3f Nkx6-1 Myo1b Fam20c Hpcal1 Gsc Capn2 Cmklr1 Tbc1d12
Sox4 Edn3 Dsp Pkd1l1 Sox17 Lmbrd1 Ppp2r2c Sema6d Rgma Kdm6b Fkbp14 Frzb Slit1 Adamts9 Tax1bp3 Slco3a1 Eomes Itga8 Ccdc157 Cyp4f15 Plekha8 Hhex Tafa2 Top2b Bcl6
Msl1 Dmrta1 Hs3st3b1 Fgf10 E2f5 Ptpn9 Gpr157 Ltf Wls Atxn7l3b Rbm24 Ppfibp1 Hes1 Abtb2 Ncam1 Dnajc10 Dpf3 Mogat2 Afap1 Lsamp Dkk1 Mfhas1 Tes Pals1 Prkce
Ripply3 Pcdh7 Trp53inp2 Dnaja4 Lrig3 Cldnd1 Egflam Prtg Prox1 Bace2 Ptafr Ca2 Cxcr4 Lhx1 Tcf7l2 Rbms1 Robo3 Timp2 Tcaf1 Golm1 Fbln1 P3h2 Pdzrn4 Trim35 Lgalsl
Gata6 LHFP Smad1 Twsg1 Tspan31 Tmeff1 Gpc6 Cacna2d2 Macroh2a1 Dynlt5 Meis3 Zfp703 Mmp14 Igfn1 Prdm8 Tmed10 Gprc5c Dapk2 Pde1a Epha7 Slc28a2 Ctsc Bmp7 Prkd1 Oscp1
Fignl2 Plxna4 Clcn5 Gdnf Foxj1 Parvb Spred1 Eogt Gpc3 Kcns3 Zfp358 Mixl1 Asb4 Slc5a3 Zfp362 Shroom1 Ift81 Syndig1 Ttc6 Gfpt2 Ube2j1 Hmga2 Tmem198b Cdh2 Anxa5

Down-regulated or lower (250):
4930447C04Rik 8030474K03Rik 9430069I07Rik Aass Accsl Acoxl Acss1 Adam23 Adgrd2-ps Ahdc1 Aim2 Akap12 Alg13 Aoah Aqp5 Arl14epl Ass1 Atcay Atp1a3 AU018091 B3gnt7 Bahd1 Bnc2 Bnipl C77370
CAAA01093181.2 Calml4 Camkv Cbs Cbx7 Ccdc121 Cd200r2 Cdhr18 Cend1 Chst10 Clca3b CN725425 Col6a4 Crabp2 Crisp1 Csrnp1 Ct55 Cyct D630023F18Rik Dazl Dlgap3 Dmrt1 Dmrtc1c2 Dmrtc2 Dmtn
Dnah8 Dnmt3a Dnmt3l Dppa2 Dppa3 Dppa4 Dppa5a Dpys Dtnb Efhd1 Eif1ad10 Elavl3 En2 Enox1 Hlf Ephx2 Esrrb Fam178b Fam25a Fbxo15 Fgd1 Foxi3 Fthl17f Gab1 Gabrp
Gap43 Gclm Gcnt2 Gdf3 Gm13147 Gm14058 Gm14401 Gm14443 Gm14444 Gm14822 Gm17067 Gm18765 Gm21411 Gm2381 Gm2539 Gm28060 Gm28503 Gm4779 Gm5134 Gm7765 Gm8935 Gnpda1 Gpa33 Gpr176 Grhl2
Gstp2 Gtsf1 Gtsf1l H2-M5 Hormad1 Hsd17b14 Hsf2bp Inpp5d Insc Itgam Jph4 Ldb3 Lsm14b Mael Magea4 Mageb11 Mageb16 Map6 Mcf2 Mfap5 Mkrn1 Morc1 Msh6 Mtcl1 Mtss1
Mtus2 Mybl2 Mylpf Mymx Myrf Myrip Naa11 Nav1 Nav2 Ndufb11b Nkx6-2 Nlrp14 Nlrp4a Nlrp4f Noxred1 Nr0b1 Nr5a2 Obox4-ps28 Ooep P2rx7 Pdcl2 Pdzd4 Pgap6 Phf11d Pik3cd
Piwil2 Pla2g10 Pla2g1b Plch2 Pml Pmm1 Pou3f1 Pramel13 Prom2 Psma8 Pycard Ranbp17 Rapgef5 Rarg Rbbp8nl Rbm44 Rbpms2 Rec114 Rev1 Rex2 Rhox1 Rhox5 Rhox7-ps2 Rhox9 Rnf17
Rpl10l Rpl39l Sall2 Sdr42e1 Tdh Spic Sfrp2 Sh2d5 Skida1 Slc23a1 Slc25a31 Slc28a1 Slc39a14 Slc45a3 Slc4a5 Slc5a11 Slc7a3 Slc9b1 Slco4a1 Smim40-ps Sncg Sohlh2 Sox2 Spta1 Stk31
Syce1 Sycp1 Synpo2 Taf7l Tcl1 Tdrd12 Terb2 Terf1 Tex11 Tex14 Tex19.1 Tfe3 Tmem54 Tmprss13 Trap1a Trf Trgc1 Trim2 Triml1 Triml2 Ttbk1 Tub Tuba3a Ubash3a Usp28
Utf1 Zfp1004 Zfp268 Zfp296 Zfp42 Zfp459 Zfp462 Zfp534 Zfp600 Zfp640 Zfp819 Zfp936 Zfp978 Zfp979 Zfp980 Zfp981 Zfp985 Zfp987 Zfp988 Zfp989 Zfp997 Zfp998 Zp3 Zscan4c Zscan4e
